# MCF7 SORAFENIB TOSYLATE 100NM 24H

Organism: Homo sapiens
Source: Enrichr library Sciplex Drug Perturbation Signatures 2025
Set type: genes differentially expressed after treatment with a drug or compound
Resource: https://jaspar.elixir.no/

Up-regulated or higher (499):
AAK1, ABCA7, ABCC3, ABCC5, ABI1, ABI2, ABL2, ADGRV1, AEBP2, AGFG1, AGPAT3, AHSA1, ALDH7A1, AMFR, AMZ1, ANAPC1, ANK3, ANKRD11, ANKRD12, ANKRD17, ANKS1B, AP3B1, APBB2, APPL2, APTX,
ARHGAP5, ARRB1, ATM, ATP6V1H, ATRX, ATXN2, BABAM2, BAZ2A, BAZ2B, BCAR1, BCAR3, BCAS4, BDP1, BLVRB, BMS1, BOD1, BPTF, BRD7, BTBD9, CA4, CADPS2, CAMK2G, CAMKMT, CAMTA1, CAPN1,
CAPN8, CASK, CC2D1A, CCDC6, CCNC, CCND1, CCNY, CD63, CDC42BPA, CDC42BPB, CDC42SE1, CDC73, CDK12, CDK8, CDKAL1, CELSR2, CENPE, CENPP, CEP192, CEP350, CFAP161, CFDP1, CHCHD2, CHD4, CHST12,
CKAP5, CLASP2, CLEC16A, CLNS1A, COL5A1, COP1, COPG2, CPAP, CPNE3, CSDE1, CSE1L, CST3, CTBP1, CTCF, CTNNB1, CUEDC1, CWC27, CYRIB, DCAF7, DCP1A, DDAH1, DDX23, DENND1A, DGCR2, DGKD,
DHCR7, DIAPH1, DIAPH2, DIDO1, DNM1L, DNM2, DNMBP, DOCK1, DOCK3, DRAM1, ECE1, ECHDC2, EEIG1, EHMT1, EHMT2, EIF3A, EIF4G3, EIF5B, ELP2, EMP2, EP300, EPB41L1, EPCAM, ERBB3, ERBB4,
ERC1, ERC2, ERMP1, ESR1, ETFA, FAF1, FAM193A, FASN, FAXDC2, FBXL17, FCHSD2, FDPS, FEZ2, FGD4, FGF13, FGFR1, FKBP15, FLNA, FLNB, FOXP1, FZR1, GART, GATA3, GIGYF2, GMDS,
GNA11, GNA14, GNGT1, GNPTAB, GOLGA4, GPD2, GPRC5A, GREB1L, GRHL2, GSK3B, GSN, GTF2F2, H2AC6, H2BC5, HARS1, HDGF, HELZ, HERC4, HM13, HMGB1, HNRNPC, HNRNPF, HNRNPUL1, HSP90AA1, HUWE1,
ICMT, IFT140, IGF2R, IGFBP4, IGFBP5, IL4R, INPP4B, IP6K1, ISOC1, JADE2, JAK1, JARID2, JTB, KANSL1, KAZN, KDELR1, KDM4B, KHDRBS1, KIAA1191, KLHL27, KMT2A, KMT2C, KPNB1, KRIT1, KRT8,
KSR1, KTN1, LAMP2, LARGE1, LETMD1, LGALS12, LMBR1, LRCH1, LRCH3, LRP5, LRRFIP1, LRSAM1, LTBP1, MACF1, MACROD2, MAGI3, MAL2, MALRD1, MAN1B1, MAP2K2, MAP3K1, MAP4K3, MAP7, MAPK6, MAPKAP1,
MARK2, MARK3, MAST2, MAST4, MAU2, MAX, MBNL1, MBTD1, MCC, MCM4, MDGA2, MED14, MED23, MED27, MEIS1, METRNL, METTL2B, MIB1, MIPOL1, MPRIP, MSH3, MSI2, MTA3, MTCH2, MTSS2,
MUC16, MUC5B, MYCBP2, MYO1D, MYO5C, MYO9A, MYOF, N4BP2L2, NBEAL1, NBPF10, NCOA4, NDC1, NDUFS7, NEK7, NELFA, NEMF, NF1, NFAT5, NHS, NHSL1, NME1, NME3, NMNAT2, NONO, NR2F2,
NR6A1, NRCAM, NRG3, NSMCE2, NUCKS1, NUP205, OSBPL8, PACS1, PANK3, PAPOLG, PARD6B, PARP1, PARPBP, PBRM1, PCMTD1, PDSS2, PDZRN3, PGCKA1, PHACTR2, PHF20, PHF21A, PHGDH, PHKB, PHLPP2, PIAS1,
PIK3C2A, PKP4, PLCB4, PLCXD3, PLD3, PLEKHA5, PLEKHM2, PLXDC2, PMEPA1, PNN, POTEF, PPM1B, PPP2R5E, PRAG1, PRDM10, PRELID3B, PRKD2, PRPF40A, PRPF8, PRRC1, PRRC2C, PRSS23, PSMA4, PSMA7, PSMB5,
PSMD1, PSMD2, PTGES2, PTK2, PTPN4, PTPRE, PTPRG, PTPRK, PTTG1IP, PXDN, RABEP1, RABGAP1, RAD9A, RALGAPA2, RANBP10, RARA, RARG, RASSF8, RBM15, RELL1, RERE, RET, REV1, RFX3, RGS6,
RHOC, RNF13, RNF170, RPL3, RPL7L1, RREB1, RTN3, RTN4, RUNDC1, SASH1, SCAPER, SDK1, SELENOI, SENP6, SEPTIN9, SERBP1, SERPINA2, SERPINA3, SESTD1, SET, SETD3, SF3A3, SF3B2, SH3RF1, SLC12A2,
SLC25A29, SLC35B4, SLC35E1, SLC38A2, SLC39A11, SLC44A1, SLC6A14, SMARCC1, SMC5, SMYD3, SNRPB, SNX27, SORCS2, SORT1, SOS1, SPG7, SPINT2, SPIRE1, SPTLC1, SRBD1, SRPK1, SRPK2, SRRM2, SSH2, SSRP1,
ST3GAL2, ST8SIA6, STARD10, STARD13, STC2, STRBP, STRN3, SUCO, SUFU, SULF2, SURF1, SYNE2, TAF7, TANC1, TANC2, TASOR2, TAX1BP1, TBC1D9B, TBX2, TCF7L1, TCF7L2, THRAP3, THRB, THSD4, TIAM1,
TIMM9, TM9SF4, TMBIM6, TMED2, TMEM150C, TMEM54, TMEM65, TNFRSF12A, TOM1L2, TOP6BL, TOR1B, TPD52L1, TRAPPC12, TRAPPC9, TRERF1, TRPC4AP, TRPS1, TSPAN15, TTBK2, TTC17, TTC39A, TTC6, TTF2, TUBD1, TUBGCP2,
TXNRD1, UBAP2, UBE2J1, UBE2K, UBE2R2, UBL3, UBL4A, UBR3, UBR4, UGDH, UNC45A, USP1, USP32, USP34, USP54, USP7, VAV3, VPS13A, VPS13B, VPS36, VRK2, WAC, WDFY3, WDR45, WNK1,
WWOX, WWP1, XBP1, XPR1, XXYLT1, ZBTB4, ZBTB7A, ZC3H13, ZDHHC12, ZDHHC20, ZFR, ZHX3, ZKSCAN1, ZMIZ1, ZMYM4, ZMYND11, ZMYND8, ZNF12, ZNF43, ZNF592, ZNF821, ZNRF1, ZSWIM6, ZSWIM8

Down-regulated or lower (499):
ABTB2, ACAD9, ACSL3, ACTN4, ADAMTS19, ADAR, AGAP1, AGAP3, AGO2, AGO3, AHCTF1, AHNAK, AK1, AKAP13, ANKFY1, ANLN, ANXA2, AP2B1, APPBP2, APRT, AREG, ARFGEF2, ARHGAP1, ARHGAP10, ARHGAP17,
ARID4B, ARIH1, ARL15, ARL6IP1, ARPC2, ARPP19, ASPM, ATAD2, ATP2A2, ATP2B1, ATP5MC2, ATP9A, ATRNL1, ATXN1, ATXN7, B4GALT1, BASP1, BAZ1A, BCAS3, BCL2, BCL2L1, BMPR2, BRCA1, BRIP1, BRWD1,
BTBD7, BTF3L4, CACNG4, CALCR, CARMIL1, CBX1, CCDC47, CCT3, CD58, CDH18, CDK17, CDK6, CFAP44, CGN, CHD6, CLDN3, CLINT1, CLIP1, CLSTN1, CLTA, CMSS1, CMYA5, COBLL1, COG8, COPE,
COX6C, COX8A, CSRP1, CSTF3, CSTPP1, CTDSPL2, CTSA, CUX1, CYBA, CYP20A1, DAAM1, DDX6, DHDDS, DKK1, DLG5, DNAAF9, DPM1, DSCAM, DSG2, DSTN, DYNC1H1, EDF1, EIF1, EIF2AK2, EIF3H,
EIF4B, EIF4G1, ELOF1, ENOSF1, ENSA, EPHA4, EPPK1, ERBIN, ESRP1, ESYT1, EVL, EXT1, FARS2, FERMT2, FHIP1A, FKTN, FOS, FOXK1, FOXO1, FRYL, FUBP3, FUT8, FXYD3, GABPB2, GALNT10,
GAPDH, GAREM1, GATAD2A, GCN1, GDNF, GFOD1, GFPT1, GFRA1, GK5, GLO1, GNAQ, GNAS, GOLGA2, GOLPH3, GOLPH3L, GPATCH2, GPATCH8, GPBP1, GPC6, GPR107, GTF3C2, H3-3B, HADHA, HDGFL3, HDLBP,
HEATR6, HECTD1, HECTD4, HELZ2, HEXA, HIBADH, HIF1A, HIVEP3, HLA-E, HMCN1, HMGCS1, HMGN1, HNRNPA3, HOMER2, HS3ST3A1, HSF1, HSPB1, IBTK, IFI27, IFI6, IFITM3, IMMP2L, IRS1, ISG15, ISG20L2,
ITGB1, JMJD1C, JUP, KCNK6, KDM4C, KIAA1958, KLHDC4, KLHL22, KNOP1, KRT80, KYNU, LAMTOR4, LARP1, LARP4B, LATS2, LDLR, LDLRAD4, LIN7A, LITAF, LLGL2, LONRF2, LRP1B, LRPPRC, LRRC58, LSM14A,
LUZP1, LYPD6B, LYPLA1, MACC1, MACROH2A1, MAML2, MAML3, MAP3K14, MAPK8, MARCHF5, MBTPS1, MCU, MDH2, MDM2, MECOM, MECP2, MED13L, MED15, METAP2, MICAL3, MICU1, MIDEAS, MINK1, MLEC, MLPH,
MMS22L, MON2, MROH1, MRPL13, MRPS21, MTFR1, MTMR4, MUC1, MYH9, MYO16, MYT1, N4BP1, NAALADL2, NAMPT, NAP1L4, NBAS, NCOA2, NCOA3, NEBL, NECAB1, NECTIN2, NFATC2IP, NIPAL2, NOLC1, NOP56,
NOS1AP, NPAS3, NPDC1, NPEPPS, NPNT, NR3C1, NRP1, NSD2, NT5C2, NUDC, NUDCD1, NUMB, NUP210, OGA, OGDH, OTUD7B, P4HB, PALLD, PARD3, PARP14, PCBP3, PCDH7, PCED1B, PCSK6, PDIA6,
PDLIM5, PDS5A, PER2, PFN1, PHF14, PIP5K1A, PITPNC1, PJA2, PKN2, PLCB1, PLEKHA6, PLXNA4, POC5, POLR1A, POM121, POM121C, PPM1D, PPM1E, PPP1CA, PPP2R2A, PPP2R2D, PPP2R5C, PPP4R3A, PRC1, PRKAB2,
PRKCE, PRKCSH, PRKDC, PRKRIP1, PRR11, PTPRA, PTPRJ, RAB10, RAB22A, RAB40C, RAD21, RAD51C, RANBP17, RAP1B, RBFOX2, RBL1, RBL2, RBM14-RBM4, RFWD3, RHOBTB3, RIN2, RNASE1, RNF103-CHMP3, RNF130, RNF150,
ROBO1, RPL10A, RPL13A, RPL14, RPL15, RPL18, RPL18A, RPL19, RPL21, RPL27A, RPL28, RPL30, RPL31, RPL32, RPL34, RPL35A, RPL36, RPL37, RPL37A, RPL39, RPL4, RPL7, RPL7A, RPL8, RPLP0,
RPLP1, RPLP2, RPS14, RPS17, RPS18, RPS19, RPS2, RPS20, RPS21, RPS25, RPS28, RPS29, RPS3, RPS5, RPS6, RPS6KA5, RPS6KB1, RPS7, RPS8, RPS9, RSBN1L, RSL24D1, RSU1, RTF2, RUNX1,
S100A10, SACK1B, SAP130, SCD5, SDHB, SEMA3B, SEMA3C, SERF2, SERP1, SETD1B, SETX, SGCG, SGO2, SGPP1, SH3BP5, SHISA9, SHROOM3, SIDT1, SIN3A, SIPA1L1, SKA2, SKIL, SLC11A2, SLC24A3, SLC25A1,
SLC25A5, SLC39A6, SLC43A2, SLC7A2, SLC9A7, SMCHD1, SMIM14, SMIM44, SMURF1, SND1, SNRNP200, SNX29, SP100, SP3, SPAG1, SREBF1, SRGAP1, SRGAP2, SRSF4, SSR2, SSR4, ST3GAL1, ST6GALNAC2, ST8SIA4, STAG2,
STAT1, STAT2, STAU1, SUMF2, SUPT16H, SUPT6H, SYTL2, TACC1, TAF15, TAF2, TAF4, TAPBP, TBCD, TCERG1, TENM3, TFRC, TGFB2, THBS1, THUMPD1, TJP1, TM9SF3, TMEM120B, TMEM164, TMEM184C, TMEM245,
TMF1, TMOD3, TMSB10, TOMM20, TOP1, TP53, TPBG, TPM3, TPM4, TPT1, TRA2A, TRIM33, TRIM37, TRIM56, TRIR, TRPM7, TSC22D1, TTC28, TTC7B, TUG1, TXNDC16, UBE2E2, UBE2G1, UBE2H, UCP2,
USP9X, VAPA, VAPB, VCL, VGLL4, VMP1, VPS26A, VPS41, VPS53, WASF2, XPO5, XPO6, XRCC5, XRN1, XYLT1, YEATS2, YWHAZ, ZBTB21, ZC3H14, ZNF160, ZNF217, ZNF429, ZNF800, ZRANB3
